Set: GSE149468 Fasting-8Hrs Mm Liver
Species: Homo sapiens
Database: Enrichr library Diabetes Perturbations GEO 2022
Study: GSE149468
Set type: genes differentially expressed in disease samples or models against controls
Resource: https://appyters.maayanlab.cloud/#/Gene_Expression_T2D_Signatures

Up-regulated or higher (181):
CD300E, SLC24A4, ANO5, PRPH, TFF3, G6PC2, PKDREJ, MOXD1, PLA2G4A, GPR21, TTN, ACTA1, SLC26A4, GAD1, WNT7B, PTCHD4, JAKMIP3, GALNTL6, EIF4E1B, SPIRE1, SNTG1, ZMYND12, OTOA, CNTNAP2, PRRT2,
NIPAL1, LIPG, NTRK2, CIART, KCNAB1, CLSPN, MMD2, COL8A2, SLCO1C1, PLN, BHLHE41, PLA2G4F, LOXL4, FOXN1, CLCN1, SAA1, RAB19, TCAP, TNNT3, PVALB, SHCBP1, ADAMTSL3, SPRY4, CATSPERD, SLC4A10,
KIF23, SDR16C5, GNAT2, ATXN1, CYP7B1, FER1L6, PPP1R3F, SRRM4, CXCL13, MUC3A, SYN2, IZUMO1R, LYPD8, SPATA9, TREML1, GDF11, ADGRG4, ME2, MUC2, LAMA2, PDGFD, SBK3, BHLHA15, LCOR, RYR1,
FUT7, CHGA, MS4A7, PDZD4, C7, KIRREL3, FMN1, TAGAP, MS4A4A, BCL6, FABP3, RSPH1, ERMN, DBNDD1, PLAUR, PGAM2, ADAMTS8, ATP2A1, LRRC23, SQLE, RGSL1, ELANE, KBTBD12, BCL11A, SLC22A8,
ASNS, LCT, TNNC2, CKM, COL25A1, SACK1A, MYL2, SFMBT2, PRKG1, ATP7A, TMEFF2, FCHO1, CPA1, CACNG2, MYH4, CKMT2, THBS4, IFT57, SLC15A2, COX6A2, MNS1, GRIN2C, TRPM5, B3GNT7, CLVS1,
XIRP2, SLC37A1, GPR143, ETV5, REC114, CABP4, BARHL2, VSNL1, MUC6, ATF3, HS3ST3A1, DUSP13B, MYH2, BMPER, ETV1, GTSE1, POU3F3, MB, TNNI2, FUT4, DBP, CHL1, NKAIN4, OPCML, CACNA2D4,
SYT1, LIF, PFKFB3, CFAP53, AOAH, LY6H, NRIP2, MNDA, TLR8, TRO, DMBT1, HAPLN1, POU5F2, IGDCC4, CLSTN2, CREG2, MYL1, MOBP, FMN2, TMEM108, POU3F4, MYH1, EPB42, SPATA33, FCRL6,
VAV3, ZBTB16, NPS, BEND4, PAX9, SERPINE1

Down-regulated or lower (182):
ADAM28, ADCK5, ADIG, AGRP, ALOXE3, AMHR2, ARHGAP22, ARHGAP8, ARMC2, ARTN, ATP2B2, AUNIP, BARD1, BARHL1, BARX1, BCL11B, BCL2L15, BRICD5, BUB1B, CAMK2A, CCKAR, CCL3, CD3E, CD96, CFAP184,
CFD, CHAC1, CHST3, CISH, CLDN6, CLEC4D, CNFN, CNIH2, CNTD1, CNTN1, COL24A1, COL27A1, COLQ, COX6B2, CRHR2, DCST1, DISC1, DKK3, DNAAF19, DNMT3B, EPHA4, ESPN, ESRP1, FBXO24, FGF12,
FGF13, FHDC1, FLG, FMR1NB, FOXP3, FSTL3, GAL3ST4, GKN1, GKN2, GNAO1, GNG7, GNGT1, GPR85, GRIA3, GSDMA, HCN1, HCN3, HCST, HEYL, HHIPL1, HIPK4, HMGCLL1, HOXA7, HOXC4, HRK,
HSPB1, IGFLR1, IGLON5, ILDR1, IRF4, IRX3, KCNA7, KIF17, KIF22, KLHDC7B, KLRD1, KRT1, KRT13, KRT4, KRT78, KRT80, KRTDAP, LGALS2, LGALS7, LGI1, LRRC4B, LYPD6, MAB21L3, MAG, MAPK15,
MDK, MPZ, MSANTD3, MYC, MYH8, NANP, NAP1L5, NLRP3, NOX1, ONECUT1, ONECUT3, ORC1, OXT, P2RX5, PAQR8, PAX1, PAX8, PCDHGA2, PCDHGA4, PCDHGB6, PCDHGC3, PDK4, PEG10, PEG3, PGC,
PIWIL4, PLA2G1B, PNCK, POU1F1, PPP1R42, PPP2R2B, PRR22, PRR36, RAD51C, RAD54L, RFX2, RGS4, RGS7, RNF125, RPTN, RYR3, S100A8, SCGB1C1, SERPINA5, SFTPB, SHH, SHISA7, SLAMF1, SNURF, SORCS2,
SPON2, STOML3, STX19, SV2C, SYNGR1, TBX6, TJP3, TMEM116, TMEM158, TMEM255A, TMEM52B, TMPRSS9, TNFRSF13B, TNFSF14, TNS4, TRABD2B, TRAIP, TRIM72, TTLL9, TUB, TUBB3, TUBB4A, TWIST1, TYMP, UBTD2,
UGT1A10, UGT1A8, UGT2A2, VPS37D, ZBTB9, ZFP82, ZXDA
